LJP006 SKBR3 3H-withaferin-a-1.11
Homo sapiens, Enrichr library LINCS L1000 Chem Pert

Set type: genes differentially expressed after treatment with a drug or compound
Resource: https://clue.io/

Up-regulated or higher (60):
PELI1 JUN SLC2A3 DUSP1 HMOX1 PDGFA PHIP FZD5 PLIN2 IRS2 RHOB IGFBP5 VEGFA HSPA6 TSPYL5 JMJD6 SERPING1 SERPINF1 PSAP IGFBP2 HSPA1A CD163 CHAC1 CHORDC1 ATP2B1
HSPA8 TGFBI ASNS BCL6 ADGRG2 TUBB2A CBS IFITM1 LYN AKR1C3 TRA2A DNAJA1 NRCAM TOB1 EMX2 DDIT4 GLIPR1 DLK1 PLS1 MT1M SEL1L3 SERPINA1 DDIT3 MAP4K4 LDLR
DNAJB1 FTH1 GARS1 MAFB RUBCNL STC2 MT1X PCK2 FAS HSPH1

Down-regulated or lower (38):
CLEC2B, CSGALNACT1, HES1, MYB, S100A9, S100A7, TNFSF10, DAPK1, ADGRF5, RNF144A, DEGS1, TM4SF1, NFKBIA, HLA-DQB1, IGFBP7, RTN1, BHLHE41, TJP2, HLA-DQA1, F2R, SPARC, SOX11, EFNA1, LRRN3, CCR2,
ACP6, PECAM1, SLC1A1, FAM171A1, F2RL1, PLAT, SELE, KRT14, FAR2, TARP, FBN1, ALDH1A3, SPRY1
